Gene set: GPX7
Organism: Homo sapiens
Source: Harmonizome dataset CM4AI KOLF21J CRISPRi Gene Perturbation Atlas
Set type: gene perturbation
Association: gene-gene perturbation associations by differential expression of gene A following perturbation of gene B
Measurement: gene expression by RNA-seq
glutathione peroxidase 7.  (NCBI Entrez Gene Database, 2882)

Increased expression (247):
GIP, C16orf78, KCNH4, VCX3B, CSAG3, C19orf67, ADAMTSL5, DNAH8, MYL10, EPHB3, NHLRC1, CXCL16, GLUD2, ZMYND10, LCT, IL12A, FPR1, LPAR5, SLC25A41, CHRD, UTS2B, CAPS, ERAP2, NRSN1, RGS8,
NECTIN4, CAPN9, LGALS2, RRAD, CASP4, C8orf48, ASGR2, CAPNS2, TMEM151A, SP5, ABCA4, OR1A1, GFRA4, ABCA6, CYP2A13, MC4R, RGPD4, UCP1, MYZAP, CELA1, TPSD1, APOBR, FABP12, MYOM2, MEIKIN,
OC90, GABRA6, RPE65, CRYGA, SLC37A2, FETUB, ATOH7, KCNJ1, GNLY, SDR9C7, LOC128125816, MYH7, KRT86, FMOD, IFIT1B, OR1C1, FOXC2, RAB36, KCND3, HTR3B, C3AR1, GBP7, SPMIP1, CIMAP2, DRC5,
DPEP2NB, TAFA3, CABCOCO1, H3-5, H2BC1, MT4, ABCA8, KL, SLC22A8, SRPX2, TMPRSS11F, RNF17, FOLR1, CST11, ARID3C, DNAJC5G, TREM2, AKAP14, IL12RB1, ACTL10, GTSF1, CDKN2A, CCR3, TLR7, MAP1LC3C,
PTPRC, LOC124901449, PRB4, SLFN14, SCN2B, MAGEB17, TTBK1, MORC1, GLT6D1, DUSP26, SLC38A8, PPY, BCL2L15, ALDH3A1, CCL25, TAS2R41, NGB, IZUMO1R, ARL13A, SIGLEC15, SPRN, ECM1, CHRFAM7A, F2RL3, WDFY4,
BMX, ADIRF, EPX, MMP13, IL9R, TIPE2, CYP1A1, PITX2, PITX3, KAZALD1, RNASE6, RNASE9, TBC1D10A, TTC22, ART1, ADAMDEC1, ZC3H11B, AMIGO1, RSPH10B2, LMOD2, KCTD21, AQP6, APOC4, CACNG3, MAGEC3,
CASQ2, NLRP5, STRIT1, MIXL1, ZBTB42, NGFR, ST6GALNAC3, CCDC127, RPS6KB1, MDH1, H2AZ1, ST6GAL1, MRFAP1L2, OCRL, QARS1, UCHL5, TUBA1A, RPL36A, PIGC, AKT1, EIF2S3, RIMS1, SPINK1, DEGS2, HPD,
SLC9A2, TMEM121, NCR3LG1, H3C11, GPX2, AJM1, TMEM171, PTH2, ADAM29, RIPPLY2, KCNK15, SLC22A14, CDH17, RFC4, MAOB, ZFAT, SMUG1, STEAP1, S100A11, RPL37A, SS18L2, FAU, AHDC1, PHF19, HSPBP1,
PTMS, TCEAL5, PLCG1, INMT, MRPS2, IPO8, RPS29, HNRNPUL1, ITGB7, TMEM138, CHMP7, PSMB5, SERPINA5, SNX2, NR2C2, QRFPR, SIRAL2, TMUB2, LRTM1, NUMA1, MORN2, C2orf69, FIGNL2, TMX4, EIF2B5,
SCN7A, FOXO3B, VAPB, ATP5MJ, RPL5, TAMM41, RGS10, TRAPPC2L, NDUFS5, PLTP, MBLAC2, BSDC1, GGACT, LAPTM4A, OTOA, VSIG1, ZNF619, MNS1, KIF9, SLC1A6, PYCR1, RPS15

Decreased expression (100):
SLC17A7, ASAH2, GHRHR, FAM167B, KYNU, BTLA, C5AR2, MS4A6E, KCNK9, KLHL35, LBP, WNK2, SOWAHB, NOTUM, PRDM16, BAAT, CEP44, FXYD3, PSD2, GPR22, OR56A4, NR1I3, UBXN10, CPLANE2, MYLK2,
CCNI2, MEIS1, DLX3, PNLIPRP2, EPHA5, CFAP65, ASIC4, PHOX2A, REC114, SMKR1, FAM78A, CDC5L, GPX7, DLGAP3, SLC4A10, APOBEC3G, IL15RA, KCNE3, KIF5B, MYO5B, PCBP3, TOMM34, ZNF367, ANKRD36, ZNF146,
MED25, ZBTB46, C11orf52, GYPE, ITLN2, DRC10, PCDH17, NT5C2, TIE1, CCDC196, FBLN7, RAD54L2, RPP25L, TMED5, WDR12, ZNF688, USP18, USP24, DCST2, CXCL14, TRMT9B, TOX2, UBE2Q2, UBE2E2, PLIN4,
KCNH1, SMIM36, CTH, ELL3, HIBADH, TTLL12, TLK2, MEIOC, NEURL1, ELAC2, BEND7, MMP26, C8orf34, TMEM161B, GRAMD1C, KLHL12, CASC3, BRINP1, NSFL1C, CMTM7, SUPT20H, HOOK1, NEO1, CLSTN1, TMEM42
